ZEB2 (DataSet_01_56)
Homo sapiens, KnockTF

Method: differential expression after knockdown or knockout of a transcription factor or cofactor; direction is not given

Most changed genes, in the source's order (500):
CXCR4, SLAMF7, INHBB, PSG4, UCA1, HLA-DRA, PRKCZ, CDA, VCAM1, KISS1, GJB2, HCLS1, HLA-DPA1, PKIA, AADAC, GPR158, CH25H, ADAMTS1, SNX10, INHBA, SPOCK1, ID1, DDIT4, DEPDC7, NEGR1,
ADM, CHSY3, NRK, CRISPLD1, ID3, PSG5, AKR1C3, LOX, L1CAM, HSD17B2, TSPAN8, IL7, PSG9, CLTRN, PRSS3, ANXA10, MAMDC2, CTH, AK5, LRRC61, DMKN, HAS2, AKAP12, SLIT2, PTPN22,
FAM117A, MEST, SUN3, TLR5, KRT15, LUM, COL6A3, FAT3, KRT81, PDE1C, SNAI2, NUPR1, SCD, CLIC3, SERPINB7, QPCT, PEG10, ST8SIA4, NDP, S100A4, TXNIP, KLF13, INSIG1, GUCY1B1, FST,
PSG1, PSG2, SCG5, SLC7A5, IL32, LAMA2, SHISA2, DENND2A, IL24, IL11, GPR183, SHROOM2, TNFRSF11A, SLC2A10, GFPT2, GJA1, NAP1L5, CPPED1, GPR17, DYSF, ZYG11A, EPAS1, EFNA1, CPA3, ABAT,
EDN1, NALF1, FKBP1B, RGS4, BAMBI, ENPP1, SORCS2, SYDE2, SLC46A3, NEXN, FAM133A, IFIT1, CST7, TNFSF10, LBH, CACNA2D1, PLEKHA7, PGM5, DNER, BMPR1B, PCSK9, IL7R, GPAT3, WT1, AHRR,
JDP2, ASS1, HLA-DMA, PLA2G4A, ANGPTL4, ZNF204P, LAMA4, ATP6V0A4, NANOS1, ITGB2, ITGA2, DDIT4L, PSG6, MMP16, BANK1, SERPINA1, IL6, PSG7, CASP1, CHAC1, SLAIN1, LSS, MTUS1, VGLL3, ITGA10,
MOCS1, STX3, SUSD3, RALA, SERPIND1, DOCK11, RAD50, HSPB8, LIPG, FOLR1, GNA15, PRKAR2B, ADAMTS3, LTBP1, HLA-DMB, DCPH1, MORC4, SUN1, CCNA1, JCAD, RAP1A, ESAM, GADD45A, PRSS12, EGR2,
ZNF804A, CFAP263, CLCN6, RRAGD, MYH10, HTR7, EPCAM, WNT5A, HKDC1, CALB2, MAP3K1, CYRIA, RPS6KA2, DHCR24, DDX17, GALC, ZNF521, TMEM139, RGS7, RTN1, CAVIN2, ULBP2, NAA50, GAS2, ISG20,
BST2, ATP6V0E2, HSPA4L, MCAM, CRTAM, MYO5B, NCF2, TIMP1, ZNF415, CLDN12, MAP3K5, ZNF165, IFI44L, SERPINE2, ZFP3, ALDH1A3, NDRG1, DNAL1, EXO1, EDIL3, HHIP, PCSK1N, SGCE, SLC20A1, ZNHIT1,
AFF3, TXK, CFP, ZNF436-AS1, PRSS2, RGS2, G0S2, ACTR3C, TAF12, GM2A, COL12A1, SAMD9, PYGL, TMTC2, CTHRC1, PABPC4L, ANKRA2, C7orf57, CLDN7, CCNB1IP1, MALL, MAOA, LIN7C, FABP5, RAB9B,
CHN2, DISP1, TMEM45A, LOXL1, CISD2, TMEM150C, TPK1, MATN3, TCN1, BPHL, THBD, OSBPL9, XRCC2, ANTXR2, SLC16A2, SLC47A1, EGR3, SHISA3, TTC7B, SLC1A1, IFIT2, DSP, RBMS3, BDNF, EHF,
ASB2, MAN1A1, STYK1, SVIP, CHRNA5, CADPS2, DORIP1, RPL31, HMGCR, UST, FBXL2, EDNRA, PSORS1C1, MAGEH1, SLITRK5, SFN, STAT4, NEDD9, FBXO25, TIMP3, PDZD2, SLC22A15, STK38L, S1PR3, EIF4E3,
PNPLA3, ATP7B, PRR16, ARRDC3, PCDH7, AGA, HLA-DPB1, RIMS2, CSRP3, GCLM, FDFT1, NUDT16L2P, SPRY1, CSTF2T, RPRD1A, IGF2BP2, TMEM38B, VNN1, MT1E, G3BP2, DNAJC3, PLAUR, LOC93622, CTPS2, GLCCI1,
PKIG, DNAAF5, TMEM64, PEAR1, GLIPR1, WWP1, SLC16A6, HIVEP1, SDF2L1, GPAT2, ZNF488, PLAU, SMAD1, RNASE4, HS3ST1, CRYZ, PLEKHA2, ST6GALNAC5, CYBRD1, GALNT6, RGMB, NRIP1, CYB5R2, TOX, ARHGAP42,
AFAP1L1, DHRS1, LY6E, ACSL5, TOR1B, BLVRB, CRACD, AMMECR1, NCEH1, RFLNB, TENT2, PUS7L, MPP4, TRAPPC6A, SNHG32, FIGN, IGDCC4, DYNLT2B, PORCN, PLXNA2, NPC2, CDKN1C, GNPDA1, FOXN3, SYNC,
LPCAT1, KLF5, ITPRIPL2, BACE2, PDGFRL, PHKA1, TGM2, STARD4, SLC16A7, SLC26A4, SCN9A, PPFIBP2, EMP1, NNMT, SLC17A5, PMAIP1, PGM2, NLRC5, MEF2C, THRB, OXCT1, MYEF2, RHOU, LACTB, ANKRD29,
FBXW11, CALCR, OSBPL3, SLC66A1LP, TBC1D30, GK, MFGE8, VPS41, ADGRD1, PDE4D, POLR2D, ZNF385B, TLCD1, URB1-DT, GK3, PLAAT1, GCNA, SENP6, CD274, KBTBD6, HYAL4, MANF, SNN, DOCK10, MANSC1,
TMEM181, ZFYVE26, SEL1L3, STK40, C4BPB, CPT1A, KBTBD7, BIRC3, CUBN, NCK2, GMCL1, MKRN1, VEGFA, RNASEL, ZNF584, ARRB2, WDR76, SLC2A12, C6orf132, ACOT13, TRIB3, PLAT, EFNB2, RNF44, PDK1,
TM6SF1, PIK3C2B, HS3ST3B1, FBXO28, NPDC1, CNGA1, JAG1, SPINK1, SHANK2, CLIP4, UBASH3B, TMEM187, DHCR7, STYX, TBC1D24, CEP55, CCND2, GJA3, RNFT1, KLF2, TMPRSS15, SLC37A3, CCDC148, EPB41L5, RHOJ,
WDR70, CHURC1, C3, HNRNPH1, NPY1R, TFF2, DGUOK, CD74, POP1, CORO2B, GARS1, VEGFC, SHOC1, FOS, GYG2, ABCG2, FCRLB, APCDD1L, HSPA5, RARRES2, YPEL5, NR3C1, FKRP, LPIN1, TNNC1
